# CPC006 A673 6H-hdac6 inhibitor isox-10.0

Organism: Homo sapiens
Source: Enrichr library LINCS L1000 Chem Pert
Set type: genes differentially expressed after treatment with a drug or compound
Resource: https://clue.io/

Up-regulated or higher (139):
C6orf47, CNPPD1, DYRK1A, DR1, BRCA2, PTK2B, RNASEH2A, APBA1, HOMER2, ATXN2L, SLC3A2, DECR2, DMWD, CTRB2, ARHGAP28, CPNE3, TRIM2, BHMT2, CALCRL, CERS4, GYPA, CFH, HTR5A, ADAMTS8, PLK1,
MMP1, AMZ2, SQLE, LINC00588, HMOX2, SLC35E1, EDA, CA12, GTF2H3, PRKAR1A, PLSCR4, AOX1, GZMK, SLC29A1, ALG12, BAX, SERPINB3, PLTP, CMPK1, AP2B1, CPN2, DRD1, LAMA3, MAP2K2, DYRK2,
BLOC1S1, SLC38A6, NR0B2, BMP10, NCR3, BNIP3, DHX8, ARFGAP1, ATXN10, CFAP298, CHD8, MTMR7, ALDH3A2, CEP135, SPPL2B, ZNF83, NOP14-AS1, SMYD3, CCL18, ASH1L, ZNF862, CCND1, POLR3F, CCNA1, AURKA,
LAP3, SLC30A10, ASGR2, ANK1, HESX1, C11orf71, DIMT1, DNAH3, ATP2B2, MEIS3P1, RAB27A, C1orf35, CCND2, C5, BCL6, AKR1B1, SRPK3, CHCHD7, APOC4, ZNF91, PATJ, CLIP1, GYS1, ALDH7A1, SPINK2,
SND1-IT1, GOLGA1, APOE, PLP1, SRC, TCP10L3, CIB2, ZNF821, PLS1, ADH5, ARL4C, PODXL, DBH, SRGN, PLSCR2, ABCD3, BAIAP2, PLS3, CEP97, PLXDC1, MELK, NR0B1, C6orf62, CD44, CYP51A1,
NSG2, BAP1, WSB1, RFX1, AGPAT1, RFPL2, DPM2, PLXNB1, NBR1, REX1BD, RPL31, CARMIL1, PLXNA1, SLC22A1

Down-regulated or lower (58):
ADCY1 ALX3 ARHGAP33 ATXN1 BICD2 BPHL CA4 CAD CALY CCL22 CDK4 CDK5RAP3 CDV3 CHPF2 CLEC7A CRHR2 CTSD CUL9 CYP1A1 DDX10 DMAC2L DNAI2 DRC4 ECPAS EIF4G1
EIF5A EXOSC4 FGA GAL GATA3 GNPDA1 GPD2 GPR137 GRB10 HBB HCN2 HDAC6 HTR3A ID4 IDH2 IFNA14 IGF1R IGF2R IKBKB IKBKE KCNA6 KIAA0319L NRIP3 NTRK2 OXA1L
OXCT1 PLSCR1 SGF29 TALDO1 TANC2 TFDP1 TGM2 XPNPEP1
